# CPC005 A549 24H-digitoxigenin-10.0

Organism: Homo sapiens
Source: Enrichr library LINCS L1000 Chem Pert
Set type: genes differentially expressed after treatment with a drug or compound
Resource: https://clue.io/

Up-regulated or higher (149):
ACTN1, ADCYAP1, AKIRIN2-AS1, AKR1A1, AKR1B1, ALOX5AP, AMDHD2, ANGPTL2, ANKRD10, ANXA4, AP2S1, AP3M2, APOO, AQP1, ARHGAP28, ARHGAP33, ARRB2, ASIC2, ATG3, ATN1, ATP11A, ATP1B2, ATP2C1, ATPAF2, AURKA,
BCL6, C11orf71, C1QA, C1QB, CA14, CA4, CACNG4, CACNG5, CAPN10, CASP10, CCDC59, CCDC6, CCL25, CCND2, CCND3, CDH4, CEP104, CEP76, CFH, CH25H, CHD8, CHGA, CHI3L1, CHMP1B, CHP2,
CKB, CLDN7, CLTB, CNTNAP2, COA1, COL5A3, CPLX2, CSNK2A1, CTRL, CWH43, CYP46A1, DDX28, DNAJC2, DPM2, DPYSL3, DRD2, DSG2, DSN1, DSTN, ECH1, ECPAS, EGF, EGFR, EPS15, EPS8L1,
EVL, FRY, GCFC2, GPR107, GUCA1B, GZMA, H2BC4, HAUS5, HCFC2, HCG4B, HCK, HDAC6, HEATR1, HIPK3, HIVEP3, HNF4G, HNRNPA3, HOMER2, HTT, IKBKE, ITGA4, JPT2, JUN, KCNS3, LAP3,
MEAK7, MYOZ2, NABP1, NTRK2, NUSAP1, OXSR1, PAIP1, PGRMC1, PLPBP, POLR1C, POU5F1P4, PPIL2, PPP1CA, PPP2R5B, PPP2R5C, PRCP, PRX, PSMA2, PSME2, PTMA, PTPN1, PWP1, RAD50, REG1CP, RET,
RGL2, RPAIN, RPL28, SERPINB2, SFI1, SFN, SH3BP5, SLC5A6, ST6GAL1, STK38, STUM, SYK, TAF1A, TBC1D1, TBC1D9B, TCERG1, TNFRSF9, UBQLN2, UTP14A, XBP1, XPNPEP1, ZNF16, ZNF160, ZNF329

Down-regulated or lower (152):
AAK1, ABCG1, ADAM20, ADCK2, ADH5, AKAP17A, AKR1C1, ALDOA, ALX4, AMACR, AMBRA1, AMZ2, ANK1, ANKRD12, APBB2, APPBP2, AQP5, ARHGAP33, ARPC2, ASB4, B3GALT1, BBIP1, BHLHE40, BIRC3, BLMH,
BLNK, BLOC1S1, BLVRA, BMAL1, BNC2, C14orf93, CALM1, CANT1, CAPN3, CASKIN2, CASP10, CASP2, CASQ2, CAT, CCDC144A, CCDC25, CCL18, CCNB2, CCR4, CD24, CD36, CD4, CD81, CDC6, CENPC,
CEP135, CES2, CLCN3, CLDN18, CLEC1B, CLEC4M, CLEC7A, CLN3, CLUL1, COPB2, CPNE6, CSNK1A1, CSTF1, CTSS, CYP2W1, DCP1A, DHRS2, DHX9, DLGAP5, DLK2, DOCK6, DSC2, EDDM3B, EGR1, EHD1,
EIF5A, ELAVL4, ELOVL6, EML3, EP300, EPB41L1, ERGIC3, EVA1B, FAM163A, FAM174B, FAP, FLAD1, FLT1, FN1, FOXO4, FST, FUBP1, GABBR2, GAR1, GART, GATA3, GDF11, GGA2, GJB3, GRB14,
H2BC8, HAND2, HBB, HBQ1, HESX1, HFE, HHLA1, HLA-DRA, HS3ST3A1, ICAM3, IFT74, IGF2R, IGFBP3, IGHM, IL1B, JMJD7, KCND3, LBR, LOC100170939, LPGAT1, LYRM1, MAP4K4, METTL4, NAV2, NMT1,
NOC2L, NOSIP, NPY4R, NRAS, NT5DC2, NTRK2, OAS1, PAK6, PCM1, PEX11A, PIK3R4, PLS1, PLSCR1, PTK2B, RPAP1, SHB, SNHG20, SUGCT, TACC2, TIAM1, TMEM109, TMEM230, TMEM97, TRIM2, TUSC3,
USP14, ZNF586
